# PRDX3

Organism: Homo sapiens
Source: Harmonizome dataset CM4AI KOLF21J CRISPRi Gene Perturbation Atlas
Set type: gene perturbation
Association: gene-gene perturbation associations by differential expression of gene A following perturbation of gene B
Measurement: gene expression by RNA-seq

peroxiredoxin 3. This gene encodes a mitochondrial protein with antioxidant function. The protein is similar to the C22 subunit of Salmonella typhimurium alkylhydroperoxide reductase, and it can rescue bacterial resistance to alkylhydroperoxide in E. coli that lack the C22 subunit. The human and mouse genes are highly conserved, and they map to the regions syntenic between mouse and human chromosomes. Sequence comparisons with recently cloned mammalian homologs suggest that these genes consist of a family that is responsible for the regulation of cellular proliferation, differentiation and antioxidant functions. This family member can protect cells from oxidative stress, and it can promote cell survival in prostate cancer. Alternative splicing of this gene results in multiple transcript variants. Related pseudogenes have been identified on chromosomes 1, 3, 13 and 22. [provided by RefSeq, Oct 2014] (NCBI Entrez Gene Database, 10935)

Increased expression (311):
SLC9C2, CFAP45, KCND3, SLC2A7, ZMYND10, TEX13C, LTB, ITIH2, LAMP3, SCNN1G, CELA2A, KCNE1, HPD, ZAR1L, PAX9, GMFG, LRRC56, DRD2, P2RY13, PDE6C, CIMAP1B, HES2, PCDHA5, LOC114841035, CAPN14,
ZNF705D, NR2F2, AMH, LAIR1, THEM5, ZNF324B, RBM44, LBX2, CLCF1, NDP, OR2AJ1, LCN12, ADAT3, FAM81B, COPZ2, SOWAHB, OOSP1, GPR132, KHDC3L, GRM6, ZC2HC1B, TREML2, SLC10A6, ZAP70, ASGR2,
OR4D9, ATG4B, DLK2, GATA4, MYL7, PRDM8, MOV10L1, IL18R1, B3GNT9, B3GNT8, VCX, MMP20, GAD1, GDF7, LGALS2, MRC1, THEMIS, ACTA1, PDE6A, RABEP2, IL6, ZSCAN5B, COLEC10, SCGN, SLC26A1,
SYCP2, SDR9C7, SPINK6, SRPX2, IFIT1B, COL19A1, AXDND1, NXPE4, ITK, SNX20, CFAP99, ULBP1, PCDHA3, LIPJ, PVRIG, TAS2R5, BHLHA9, SH3TC2, SIGLEC1, XCL1, TUBB8, SPDYC, MYOM2, SP7, UNC45B,
RFPL3, OTUD6A, GTSF1, ARHGAP30, PLB1, TACR2, PCDHB7, FOXA1, PRODH2, GPR151, SSTR1, SOX18, C1QTNF1, NRAP, C8orf48, GJB5, C1orf146, MRGPRX3, EMX2, CCDC190, P2RX2, COL6A5, PRDM9, TMEM273, SLC35G5,
KLK2, CWH43, SAMD5, TBX1, TBX2, VWA3B, CABCOCO1, IL21R, PRM1, UGT2B17, ITGA8, F2RL3, CCDC9B, MYOCOS, PAGE4, CD248, EMP1, PCDHGA4, CFAP107, FGR, KCNA2, KCNA5, LRRN4, SLC17A1, GOLGA8K,
RIIAD1, OR56B2, GALNTL5, RAD9B, SIDT1, CFI, KLHDC1, GPR142, TMEM225B, C7orf33, NR5A1, PENK, MUCL3, RGS8, C20orf204, LOC124906010, SLC25A31, NAT8, ERVV-2, PHOX2A, C2orf66, AMPD1, KCNJ15, ADRB1, NEURL3,
MMP1, RSPH4A, POTEI, EPX, NUTM2B, ERP27, MAPK15, LY6G5C, CLCNKA, PSMA8, DBH, LOXL4, C20orf202, TAS2R41, LY6K, ANXA8, LY6H, ZPLD1, TGM1, CCNO, DHRS7C, KIF4B, HSPB9, ACCSL, PCDHGA9,
HAO2, GPR12, KCNS1, CRYBB3, CES4A, SELE, NANOGNB, DGCR6, GPX5, LCN8, STX11, HOXC10, FBXO39, CD300LF, ZNF366, FNDC8, LRRC46, AANAT, TMEM35B, SHANK2, NWD1, RUNX3, SPOCK2, FSTL4, ZCRB1,
CENPT, TMEM70, TMEM234, GOLGA6L9, WSB1, TIAM1, MON1A, LCTL, CDKL4, OTUD7B, ZNF530, RAB39A, VDR, FKBP6, OSBP2, TPP2, DST, CCNB2, CCDC59, PCDHA10, SMKR1, DEPP1, SERPINE3, AK6, ACADVL,
KCNV2, ANXA9, CDH24, LOC124904942, BTBD17, HSPB8, ARPC5L, RASGRP3, PTPN13, MIS18BP1, SSX2IP, NIPAL2, ST3GAL4, TAGLN, CTNND1, CORO7, TRPT1, SMARCA2, PTTG1IP, TENT5C, DIS3L, PGM5, ULBP3, MTTP, CKM,
CHRNB2, PAFAH2, CBLN1, PDPN, KRT222, VCL, ZNF593, CPSF2, YTHDC2, ETV3, OSGEP, PNKP, MTIF2, NEK9, ZNF135, LAMA1, PIGK, SMARCA1, SLC2A12, TMTC4, GDA, EPB41L4A, KCMF1, SEM1, CATSPERB,
GCC2, KCNJ6, RUSF1, RABGGTA, TLCD3B, TRIB1, ECHDC2, SLC38A10, ENAH, OTUD1, PNMT

Decreased expression (124):
- PRDX3 (peroxiredoxin 3)
- RNF227 (ring finger protein 227)
- XIRP2 (xin actin binding repeat containing 2)
- ZNF222 (zinc finger protein 222)
- C19orf38 (chromosome 19 open reading frame 38)
- RGPD6 (RANBP2 like and GRIP domain containing 6)
- MYCT1 (MYC target 1)
- NPAP1 (nuclear pore associated protein 1)
- HTR6 (5-hydroxytryptamine receptor 6)
- ACKR2 (atypical chemokine receptor 2)
- SLC22A16 (solute carrier family 22 member 16)
- CCDC17 (coiled-coil domain containing 17)
- IL12A (interleukin 12A)
- GAPDHS (glyceraldehyde-3-phosphate dehydrogenase, spermatogenic)
- BTBD19 (BTB domain containing 19)
- OR6B1 (olfactory receptor family 6 subfamily B member 1)
- EBI3 (Epstein-Barr virus induced 3)
- GSTM3 (glutathione S-transferase mu 3)
- ATP1A4 (ATPase Na+/K+ transporting subunit alpha 4)
- GNAT2 (G protein subunit alpha transducin 2)
- PTGER2 (prostaglandin E receptor 2)
- ADAMTSL5 (ADAMTS like 5)
- HAS1 (hyaluronan synthase 1)
- SLC9A2 (solute carrier family 9 member A2)
- TBX6 (T-box transcription factor 6)
- MPPED1 (metallophosphoesterase domain containing 1)
- SMPD3 (sphingomyelin phosphodiesterase 3)
- C1QTNF12 (C1q and TNF related 12)
- CSDC2 (cold shock domain containing C2)
- RGPD3 (RANBP2 like and GRIP domain containing 3)
- INCA1 (inhibitor of CDK, cyclin A1 interacting protein 1)
- PYGO1 (pygopus family PHD finger 1)
- ANO3 (anoctamin 3)
- DNAAF19 (dynein axonemal assembly factor 19)
- SMTNL1 (smoothelin like 1)
- CFAP52 (cilia and flagella associated protein 52)
- F2RL2 (coagulation factor II thrombin receptor like 2)
- PEBP4 (phosphatidylethanolamine binding protein 4)
- TUBA4B (tubulin alpha 4b)
- COL7A1 (collagen type VII alpha 1 chain)
- ANG (angiogenin)
- DGUOK (deoxyguanosine kinase)
- SIPA1L2 (signal induced proliferation associated 1 like 2)
- ILRUN (inflammation and lipid regulator with UBA-like and NBR1-like domains)
- PRPF40A (pre-mRNA processing factor 40A)
- NANP (N-acetylneuraminic acid phosphatase)
- TSSK3 (testis specific serine kinase 3)
- ZNF331 (zinc finger protein 331)
- MIPOL1 (mirror-image polydactyly 1)
- CRYZL2P-SEC16B (CRYZL2P-SEC16B readthrough)
- TPD52L1 (TPD52 like 1)
- MARCHF8 (membrane associated ring-CH-type finger 8)
- RPH3A (rabphilin 3A)
- TGFBR2 (transforming growth factor beta receptor 2)
- CLN8 (CLN8 transmembrane ER and ERGIC protein)
- RRM2B (ribonucleotide reductase regulatory TP53 inducible subunit M2B)
- RGS12 (regulator of G protein signaling 12)
- ZNF445 (zinc finger protein 445)
- PI15 (peptidase inhibitor 15)
- AKR1D1 (aldo-keto reductase family 1 member D1)
- H4C2 (H4 clustered histone 2)
- ACTG2 (actin gamma 2, smooth muscle)
- CARD14 (caspase recruitment domain family member 14)
- FRMPD2 (FERM and PDZ domain containing 2)
- CBX4 (chromobox 4)
- SERHL2 (serine hydrolase like 2)
- SPATA33 (spermatogenesis associated 33)
- PRDX4 (peroxiredoxin 4)
- BCAM (basal cell adhesion molecule (Lutheran blood group))
- ATXN3 (ataxin 3)
- SIX4 (SIX homeobox 4)
- PPIA (peptidylprolyl isomerase A)
- ZNF90 (zinc finger protein 90)
- GJC1 (gap junction protein gamma 1)
- POLR3G (RNA polymerase III subunit G)
- PLD6 (phospholipase D family member 6)
- MAMSTR (MEF2 activating motif and SAP domain containing transcriptional regulator)
- SMIM36 (small integral membrane protein 36)
- CD1D (CD1d molecule)
- XK (X-linked Kx blood group antigen, Kell and VPS13A binding protein)
- GABRB1 (gamma-aminobutyric acid type A receptor subunit beta1)
- RNF13 (ring finger protein 13)
- VPS16 (VPS16 core subunit of CORVET and HOPS complexes)
- SEMA4G (semaphorin 4G)
- TMEM169 (transmembrane protein 169)
- DLGAP1 (DLG associated protein 1)
- ADGRF3 (adhesion G protein-coupled receptor F3)
- GAS6 (growth arrest specific 6)
- C16orf95 (chromosome 16 open reading frame 95)
- RFWD3 (ring finger and WD repeat domain 3)
- RPL39L (ribosomal protein L39 like)
- UROD (uroporphyrinogen decarboxylase)
- KIF17 (kinesin family member 17)
- TGFBI (transforming growth factor beta induced)
- CD200R1L (CD200 receptor 1 like)
- FBP2 (fructose-bisphosphatase 2)
- GPS2 (G protein pathway suppressor 2)
- KCNT2 (potassium sodium-activated channel subfamily T member 2)
- EXOSC5 (exosome component 5)
- ZRSR2 (zinc finger CCCH-type, RNA binding motif and serine/arginine rich 2)
- SRI (sorcin)
- EPN1 (epsin 1)
- CDH8 (cadherin 8)
- TMEM167A (transmembrane protein 167A)
- MLYCD (malonyl-CoA decarboxylase)
- HAT1 (histone acetyltransferase 1)
- CCM2 (CCM2 scaffold protein)
- CCDC196 (coiled-coil domain containing 196)
- JMJD7 (jumonji domain containing 7)
- OSBPL7 (oxysterol binding protein like 7)
- YBX2 (Y-box binding protein 2)
- TRIM9 (tripartite motif containing 9)
- AP4S1 (adaptor related protein complex 4 subunit sigma 1)
- FAM3B (FAM3 metabolism regulating signaling molecule B)
- NDUFA1 (NADH:ubiquinone oxidoreductase subunit A1)
- ACOT13 (acyl-CoA thioesterase 13)
- NBEA (neurobeachin)
- NDUFA3 (NADH:ubiquinone oxidoreductase subunit A3)
- TMEM51 (transmembrane protein 51)
- CCDC144A (coiled-coil domain containing 144A)
- SRPRA (SRP receptor subunit alpha)
- ASPNAT (aspartate N-acetyltransferase)
- PCDHA9 (protocadherin alpha 9)
- ATP1B2 (ATPase Na+/K+ transporting subunit beta 2)
